# CITED2 (DataSet_02_38)

Organism: Homo sapiens
Source: KnockTF
Method: differential expression after knockdown or knockout of a transcription factor or cofactor; direction is not given

Most changed genes, in the source's order (500):
CD300LG, KRT78, B3GALT5, CHIT1, CHRNA3, PRTG, PARVG, KCNQ2, DTX1, GRIK3, SIDT1, GOLGA6A, LILRB1, FAT3, AUTS2, PADI1, GGTLC2, MUC6, DPYSL5, MOG, ALOX15, LILRB4, EGFR, CALCRL, STOX2,
ISM2, PROM2, VCAN, AGXT, A2M, PRELP, LOC100240735, BMP7, LOC388942, CDYL2, DCC, NOS1, PSD3, SRL, ADAM12, LIN7A, MYT1L, COL16A1, PDE1A, LOC100130950, AP1M2, USH2A, HOOK1, TMEFF2, ABCA9,
RIMKLA, RGS6, BCAR4, SCNN1B, TMEM26, PODN, INMT, NLRP3, ACOX2, ZNF462, SEMA3E, SLC1A2, HMGA2, ADA2, CBLIF, COL20A1, ESR1, ABCG5, FREM2, PEG3, GOLGA6B, LOC100129935, NXPH1, CXCR1, SPNS3,
ATP6V1G2, POU5F2, NECAB2, DTX3, CDH6, NHERF4, B3GAT1, SLC47A1, DIPK2B, CD34, TMEM132C, TBC1D29P, FHL1, GRAMD1B, SPP1, MYO5C, TDRD10, KLK5, KCNH6, CD163, LRRC19, TRARG1, RAPGEF4, GNLY, ITK,
ADCY2, BARX2, GABRP, SLC34A1, DCLK1, RGS8, FBXO40, PAWR, ALOXE3, ITPK1-AS1, ADRA2B, CHI3L2, HUNK, IL22RA1, OR4D9, PKHD1L1, EFEMP1, ZMAT4, KRTAP5-3, RPL31P11, TTLL9, FA2H, MRGPRG, LOC643733, RIMS4,
HOXD3, ANGPTL2, ACTC1, LRRC15, PAX5, KRTAP5-8, KLK9, PCBP3, KCNC2, IGLL1, GRIA3, LOC339803, NCAN, CELA3A, PLCB4, ERMN, LRRN3, LSP1, ALDH3B2, CNTN5, H4C12, SFTPB, WWC1, ZAN, ZHX2,
GPC5, SULF1, POU5F1P3, EPHA1, SLC22A7, F2, ITIH3, RAET1K, MYL11, GALNT17, ATP6V1B1, CX3CL1, IGFBP3, GCNT1, FAM111B, RHCG, LGI3, LOC100422737, SEZ6, TRIM31, MYO10, EPB41L3, IRAK3, DPP6, CRIP3,
RSPH10B, AZGP1, AQP2, RIMS2, GRIN2A, SLC22A6, KCNJ18, CRHR1, CHST8, TCEAL7, NANOS2, CYP2B6, KRTAP10-10, SHANK2, GARIN3, RUFY4, OR4D11, TMEM121, C1orf21, COL2A1, LRRC4C, ROBO4, FCRL3, GLB1L3, RYR2,
SMO, SLC5A10, ABCA4, ETV3L, CRX, ATP6V0A4, KLK3, GEM, LIMS3, CD6, LY9, MSH4, RASGRF1, CACNG4, JAG1, KLF8, DPYSL3, IGFBP2, PRG4, ATP10B, OPN1SW, RAET1E, TAGAP, ANKRD44, UPK2,
CABLES1, LY6D, GLOD5, CCDC110, FAM20C, INSYN2B, LENEP, NPTX2, DDX25, NPAS3, WDR87, ANKRD20A4P, SPON1, ENAM, OVOL1, VSX2, CLCA2, ZNF471, CYP4B1, L3MBTL4, KRT19P2, ATP1A2, TFAP2C, ANKK1, ASB2,
ABCG4, HDAC9, IHO1, MPPED2, SEMA3C, P2RY10, MGP, BCL11A, ST6GAL2, ALDH7A1, CHST13, ARSI, PRSS45P, PRAMEF5, PKD1L3, HGFAC, RBP1, BDH1, GJA4, OR1K1, FBLN7, GBX1, LILRB5, IGSF22, KIAA1755,
AMOT, SPAG17, PLAAT5, DBIL5P2, PRPS1L1, GJC1, TNC, ACTL6B, PPARGC1A, LPO, VXN, GAS2L2, FER1L4, PSMB11, TIAM1, FAM153A, SLC12A3, NR5A2, CCL25, MYOM3, LEP, TMPRSS6, RIPOR2, CCR2, PDE6A,
GNAT2, CTRB2, GPX2, TIMP2, GPR32, LMAN1L, BEAN1, PDE6C, ZNF423, AHR, CLNK, PRMT8, GHR, MYRF-AS1, CGNL1, PADI3, NR1I2, GSDMA, LRRC10B, PCDHA10, FBN3, NLRP12, PLA2G2F, NOXO1, CGN,
ALB, DGCR5, SPATA21, RGR, ADRB1, ADCY1, SLC22A11, CCDC40, OR10H5, SLC22A16, BOLL, FAP, SLC6A4, DMP1, ADAMTSL3, DCST1, TMIGD2, ENPP7, MLLT3, S1PR4, FAM151A, TMEM174, PNPLA1, IRF5, GPR179,
SLC5A11, PDZD4, LCT, GRM4, B3GNT7, UMODL1, VRTN, CMTM5, ZNF704, SACK1C, ADAMTS19, NPNT, CALHM3, SORCS2, MYOC, SNCAIP, FBP2, ALLC, MOGAT3, AMOTL2, DNAI7, CSH2, TREML1, KLRG2, SPDYA,
ARMS2, LILRP2, DIO2, RDH12, THSD7A, BMAL2, TBX21, COL5A3, IGSF9B, PCDH11X, OGN, ATP13A4, MRO, KLRD1, GARIN1B, PAQR5, MALL, GFRA1, SCHIP1, MEGF11, LRRC43, B3GALT2, SGSM1, GDNF, ALOX12B,
HEPHL1, WBP2NL, EFNA5, LRRK2, FAT4, CES1, LOC339807, LOC283731, OC90, RAB36, ELN, KRT17, IQCF2, FFAR2, SPACA4, SPSB4, ABCC8, KIR3DX1, HAL, TNFSF12-TNFSF13, PRG3, TMEM151A, MGLL, SHISA9, USH1C,
FOXD4L5, FBXO16, OR4F21, CALML6, CCDC85A, CDH3, CCKBR, EPB41L4A, LMX1B, FLI1, SIRPB2, CHRNG, FLJ45079, SPMAP1, CMTM7, COL5A1, CLMB, ADARB2, CAPN11, CD244, CLDN3, IGLL5, GP2, CCL22, LIM2,
HTR3A, SUSD5, SEPTIN4, ZNF829, GALNT9, EID3, RIMBP2, CCN6, ADCYAP1, IHH, P4HTM, SLC25A47, XPNPEP2, ZNF382, DNAI3, MRGPRX2, AJAP1, PCDHAC2, SPATA31J1, KANK4, OLAH, SRPX2, LPP, ARSJ, C16orf54,
WFDC1, STK31, PKD2L2, EYA4, DMKN, NACA4P, NKAIN1, RASEF, PGBD3, CORIN, EFCAB5, APOC2, NKG7, HRH2, CPA4, HAP1, ADAMTS2, SLC15A1, RRN3P2, TFEC, ZBP1, SGCE, CHRND, MDGA2, SLC24A4
